Gene list: Az1366 Tankyrase Limits Persistence GSE80802 1
Species: Homo sapiens
Database: Enrichr library RNAseq Automatic GEO Signatures Human
Study: GSE80802
Set type: genes differentially expressed between conditions of a GEO RNA-seq study

Up-regulated or higher (250):
ACP6, ADGRF1, ADGRF4, AGR2, AKR1B10, ALOX5, ANKRD22, ANKRD9, ANXA4, APCDD1L, APOBEC3B, APOBEC3C, APOL3, ARL6IP5, ARRB1, ARRDC2, ASS1, ATP9A, B3GNT7, B4GALT1, BBC3, BCL10, BCL3, BMF, BTG1,
CALHM2, CAMK1D, CASTOR3P, CCDC69, CCL2, CCNG2, CD24, CD47, CD68, CDKN1A, CEACAM6, CHMP1B, CIMAP1B, CLDN4, CLDN7, CLIC3, CMTM3, CNOT8, COXFA4L3, CRABP2, CSF1R, CTDSP2, CTNND1, CTSD, CXCL8,
CXXC5, CYTH4, DBNDD1, DDAH2, DDR1, DEPP1, EEIG1, ELF3, F2RL1, FAM174B, FAM89B, FAXDC2, FBXO32, FLRT3, FOXA1, FUT3, FXYD3, GABARAP, GBP2, GCNT3, GDF15, GFPT2, GLUL, GNG2, GOLGA7B,
GPER1, GPR87, GPRC5C, GRHL3, HBP1, HEBP2, HES4, HID1, HMCN2, HPGD, HSPA6, HSPB1, IFNGR2, IRF6, ITGB3, ITGB6, ITGB8, ITM2B, JUP, KCNMB4, KCNN4, KCNS3, KLHL24, LBH, LDAF1,
LFNG, LGALS9, LIPG, LIPH, LITAF, LMBRD1, LMO2, LRATD1, LTB, LURAP1L, LYPD3, MAF, MAL2, MALL, MAOB, MARCKSL1, MB, MFAP2, MIMS2, MKNK2, MMP1, MMP9, MUC1, MVP, MXD4,
NCOA7, NDRG1, NDRG4, NEBL, NECTIN4, NET1, NEURL1B, NFKBIA, NICOL1, NOTCH3, NUS1P1, NYNRIN, OPN3, ORAI3, PBX1, PBXIP1, PCDHB11, PDCD4, PDK2, PERP, PGBD5, PKIB, PKP1, PLAT, PLAUR,
PNRC1, POU2F3, PRR15L, PRR5L, PRSS2, PRSS8, PSEN1, PTAFR, PTGES, RAB11FIP1, RAB11FIP4, RAB27B, RAB31, RAB3D, RAP2B, RBM47, RDH10, RIPK3, RIT1, RNASEL, RND1, RNF149, RORC, RP5-1187M17.10, RRAD,
S100A14, S100A4, SACK1E, SCD5, SDC4, SDR16C5, SECTM1, SERPINB1, SLC12A7, SLC2A12, SLC34A2, SLC37A2, SLC6A9, SMIM14, SMOC1, SNX18, SOWAHB, SOX4, SPTSSB, SRD5A3, SRP14, SSBP3, ST6GAL1, ST6GALNAC2, STAP2,
STEAP4, STING1, STK32A, STK38L, STRA6, SUSD6, SYT12, TACSTD2, TAPBP, TCEA3, TCIM, TEAD2, THEMIS2, TM4SF1, TM4SF18, TM7SF2, TMEM132A, TMEM45B, TMEM50A, TMOD1, TMPRSS13, TMPRSS2, TMSB4X, TNFRSF21, TNFRSF9,
TNFSF10, TP53, TP53INP1, TP53INP2, TP63, TPCN1, TRIB2, TRIM16, TRIM16L, TRIM29, TSPAN15, TTC9, TTYH3, TUBA1A, TUBB3, TYMP, UBD, VTCN1, WLS, YPEL2, YPEL3, YPEL5, ZDHHC13, ZNRF2, ZSCAN31

Down-regulated or lower (250):
ABCC4 ABCE1 ABL2 ADAMTS1 ADAMTS6 ADGRG6 ADRB2 AJUBA AMOTL2 ANKRD1 ANKRD13A ANKRD33B ANLN AOX1 ARHGAP29 ARHGEF26 ARHGEF28 ARID3B ASAP1 AXL BCAR3 BDNF BMPER BNC1 BORA
BYSL CAD CAV1 CAV2 CCBE1 CCDC137 CCDC80 CCDC85C CCDC86 CCN1 CCN2 CCND1 CCNF CD274 CDC20 CDCA8 CDV3 CELF2 CH507-9B2.5 CIP2A CIZ1 CLCN4 COA7 COL4A1 COL8A1
CPA4 CRIM1 CTNNAL1 CTPS1 CTSC CYTH3 DDIAS DDX21 DDX47 DDX50 DHX33 DHX37 DIAPH3 DIS3L DKC1 DKK1 DKK3 DLC1 DSEL DUSP14 DYSF E2F7 EFEMP1 EGFR EIF5
ELOA ENC1 EPB41L2 EPG5 EPHA2 ESF1 ETS1 EXO1 F3 FGF2 FGF5 FLII FLNB FLNC FOSL1 FOXM1 FRMD6 FST GAS6 GEMIN4 GEMIN5 GNL2 GREM1 GTPBP4 HBEGF
HEATR1 HJURP HSP90AB1 HSPD1 IARS1 IFRD1 IL7R IRS1 KCNH1 KCNQ5 KIF2C KIFC3 KIRREL1 KNSTRN LAMB3 LARP4 LDLRAD3 LPAR1 LRRC20 LYAR MAP7D3 MARCHF4 MCM10 MCM8 MED10
MEIOC METTL8 MRTO4 MT-CYB MT-ND1 MT-ND4 MT-ND5 MTATP6P1 MTCL1 MYBBP1A MYBL1 MYC MYLK NAA15 NAT10 NAV3 NDST1 NEDD4L NEXN NF2 NLRP10 NMT2 NOC3L NOL10 NOL6
NOLC1 NOP14 NOP2 NOP56 NOP58 NRDC NRG1 NSD2 NUDCD1 NUP153 NUP98 ODC1 OSBP2 PABPC1 PAICS PAK1IP1 PALM2AKAP2 PALS2 PARP1 PDCD11 PDE1C PDLIM2 PEG10 PFAS PHACTR3
PIP5K1A PKP2 PLCB4 PLK2 POLR1A POLR1B POLR1E POLR1G POLR3E POM121 PPAT PPRC1 PRKAG2 PTPN14 PTPRF PUM3 PVR RAB3B RANGAP1 RASAL2 RBMS2 RCL1 RFLNB RRP12 RRP15
RRP1B RSL1D1 RUSC2 SCEL SERPINE1 SH2D5 SKA3 SLAMF7 SLC16A1 SLC41A1 SMG5 SMG9 SMURF2 SPOCK2 STARD13 STC2 SUGP2 SYNE1 TACC3 TBC1D2 TBC1D30 TCOF1 THBS1 TLN2 TNS4
TPX2 TRIP13 TRMT61A TSR1 UACA UAP1 UBASH3B UGCG UPF1 URB1 URB2 USP10 USP36 UTP14A WDR12 WDR3 WDR35 WDR43 WDR62 WWC1 XPO5 XPO6 ZBED2 ZC3H7B ZZZ3
